Organism: Homo sapiens
Source: Enrichr library RNAseq Automatic GEO Signatures Human
Set type: genes differentially expressed between conditions of a GEO RNA-seq study

Up-regulated or higher (250):
VPS18 ICAM1 PADI2 KCNK15 EDN1 KLK7 GBP3 MT-CO3 IFI27 SLC6A14 SAMD9 CAVIN1 VGLL3 C1orf74 FAP CLDN1 CST3 TXNIP CPA4 ADGRF4 ERCC6 LXN AZGP1 TP53INP1 SCEL
RHOD SLC39A8 SLC30A1 TP53I3 PON2 RGS2 TMBIM1 SYTL2 CXCL1 CGN NFKB2 ANXA1 LIPA IRF9 ELF3 GPRC5A CEMIP2 SUGCT SLC22A5 ACLY EPS8L1 PARP12 LYPLA2 TPM1 PLEKHA6
SERPINB2 TNFSF13 IGFL1 TUFT1 S100A8 KRT6B ATOSB CD82 KRT8 KLK5 SAA2 TUBA1A HLA-C HERC6 TGFBR2 MYPN STEAP4 PLAUR IL1B AMOTL2 PROM2 RAB43 PARP9 THBS1 COL8A1
MT-ND5 RHOC CDKN1A GJA5 PLOD2 TUBB2A TAX1BP3 CFLAR GRAMD2B NLRP3 TSPAN1 HLA-F PDZK1IP1 NBPF14 PLAU SLPI PGBD5 NADSYN1 FDPS ALDH1A3 ANGPTL4 PRSS8 CLDN4 LAMA3 GAS6
SLC2A12 IL1RN CDR2L ZNF91 CCND2 IFIT1 FXYD3 ARHGDIB TINF2 A2ML1 RRBP1 PSCA DBNL CSF3 OAS1 MVP ORMDL2 DSC2 EZR LTBP2 F3 KRT16 ZC3H12A NABP1 SLC26A2
HSPB1 RASSF7 GIPC1 LIMK2 STAT1 PI3 CRIM1 DHRS1 SV2B KLK10 MAN2B1 MYOF TUBB6 TOB1 CD151 MACC1 CYB5R1 OAS3 RP11-611O2.3 CCND1 TNFAIP1 HES2 SP6 TNIP1 ANXA2
LAMC2 ITGB6 GBA1 PKM MDM2 RAB11FIP1 FAT1 SLC16A2 IFIT3 DUSP14 TRIM22 ARRDC4 MSLN POLR2L CLU S100A10 NBPF10 SLFN5 S100A9 TNC WWC1 CAV1 EMP1 TNFSF14 MYO1B
MRGPRX3 SH3TC2 IVL TMEM63B KLK8 CCDC9B PTTG1IP COXFA4L3 ID3 PALM2AKAP2 SAA1 HLA-B IFI44L TACSTD2 PEA15 STAT2 CDH1 TUBB4B SIRPB2 MUC16 LIF LDHA IL1A HPS5 VSTM2L
C3 SOD2 NFKBIZ SLC44A2 RIGI COL17A1 VAMP8 SERPINB7 DAPK3 PLK2 PRR15L KIF1C ZNFX1 CYSRT1 LRPAP1 SAT1 C1orf116 PTPN1 PHLDB2 DKK1 UGP2 TMEM139 CXCL8 TIGAR TRNP1
DAPK1 MYL6 CCDC80 CFB AOX1 CD24 LMO7 CD59 CSTA SCD5 ADRB2 MT-ND3 TYMP TUBA4A MAP2 CCL28 MST1R IFI6 AFF1 ABCA7 GRHL3 CSF1R EHD1 CRABP2 ADGRF1

Down-regulated or lower (250):
HNRNPC DHPS PITPNM3 NPM1 RAPGEFL1 UNC5B H1-4 SAAL1 RNF220 TOP2A CCNB1IP1 H2BC18 TMEM18 NNT SMC4 NUDT21 ADGRG6 COL4A1 UBXN2B RNF130 SLC7A11 H2AC11 NOA1 TRIM7 PPP1CC
CASC3 RPL22L1 PXK HNRNPA1 ITPK1 CDT1 GSTO2 DDX54 OSBPL5 SARS1 DARS1 TAF1D VIM STOML2 GPC6 PHGDH ZNF395 HMGB2 TFCP2L1 STK24 SLC25A5 WDR12 MAOA FSCN1 H3C2
TBC1D16 HLTF NOB1 BIN1 SRP72 TATDN1 IMPA2 ABCG1 BTBD2 FAT2 PTPN2 SLC3A2 METAP2 CDCA7L SLC16A7 BCL7C MRPL24 KCTD3 RNF169 EIF4EBP1 FADS1 MTHFD2 HMGN2 MTARC1 NCAPD2
H2BC21 TKT HMGB1 RNH1 EIF4A1 PIR TP53 NUCKS1 MCMBP THBD MRPL23 TRIB3 SART1 ZNF511 LBR TFAP4 RUFY1 CCDC85B HAX1 CAMLG SLC1A5 HMGA1 H6PD KCNK5 CEP20
TSC22D3 PSIP1 ETNK2 C19orf48P CYC1 CAMK2B MACROD1 TCEA1 PIM3 PSAT1 XPOT SNAI2 EIF2A KLF13 CCNI DIS3L AVPI1 MCM5 CIRBP RASSF5 PPP1R14B COL4A2 CD55 PCK2 H2AC21
NIPSNAP2 RBMX ALKBH2 IFRD1 DCPS IMPDH2 ABTB3 CENPF ASNS SLC6A15 ATF4 SNRPA HOMER2 MRPL3 MRPL11 MTSS1 SMC3 PCBP2 TSEN15 ECSIT PAQR5 RSL24D1 MTHFD1L H4C5 ASPM
NIN FBL AKR1C2 PRC1 SSRP1 CLGN HIGD2A ZNF33B RFC1 BOD1 THG1L HSPA9 RGS3 IAH1 IARS1 H2AC20 LONP1 DTD1 PTEN ZFAND1 TRMT112 TMX4 ALDH3A2 CCNB2 CEBPD
MT1X HAUS4 ALDH1L2 LMAN1 SEL1L3 LMNB1 TOP1MT CPNE1 BICDL1 ADSL CLMP TUBE1 ODC1 H2BC15 ANK2 PTMA CEP57 PC ARHGEF16 ZCCHC7 ANP32E TIPRL HNRNPH1 WARS1 ACBD6
EXOSC8 PKN1 MYO19 KCTD15 DEK SLC1A4 MRPL9 AXL FANCE PTMS NPM3 FGFR3 ARL2 ZNF496 LRRC75A H4C11 NQO1 LAPTM5 CCNA1 FTL AKR1C1 BLMH PRR11 GARS1 SLC37A2
EIF3A ITGA10 UPP1 LAMB1 PEMT SHMT2 EIF3D H2AC8 PYCR1 ZNF519 SNHG32 AZI2 PITX1 TBCE FH EPRS1 YARS1 NSMAF DDX46 BIRC5 MTIF2 PTGR1 CASK PRPF3 H2AZ1

Set: Atr Potentiates Ionizing Acid-Sensing GSE150003 1
Study: GSE150003
